Gene list: Olanzapine_NCI-H596
Species: Homo sapiens
Database: Harmonizome dataset Tahoe Therapeutics Tahoe 100M Perturbation Atlas
Description: Olanzapine perturbation in NCI-H596 cell line (Tahoe Therapeutics)
Set type: drug perturbation
Association: gene-drug perturbation associations by differential expression of gene following drug perturbation
Measurement: gene expression by RNA-seq

Increased expression (100):
HSP90B1 PDE10A SDK1 IGF2 RORA TRIO PITPNC1 NKD1 CRIM1 RUNX1 SIPA1L3 PRELID2 EGFR SYT1 HMGA2 CD55 RABGAP1L GBE1 SEMA3A NAV2 KCNMA1 EFNA5 COPA TBC1D22A ELL2
IGFBP5 CXCL8 CMIP CARD16 ANKRD28 EIF1 AGAP1 MAML2 GOLGA4 SLC38A2 CANX BNIP3L TANC2 HNRNPC MYO1E PRKCA GPRC5A INTS6 HSPA5 PDE8A HDLBP HSP90AB1 SBF2 RERE SMYD3
NDRG1 HM13 HSP90AA1 ABL2 BASP1 SHANK2 PTPRM ITPR2 ANKHD1 SLTM GCLC PLCB1 TNFAIP8 PPP1R15A PPP3CA GPC6 FNIP1 PARD3 AKAP9 SPTBN1 ANO6 MCL1 TRAPPC9 ANKRD12 NFKBIA
DSCAM AKAP13 COL5A2 PTK2 TOP1 DIAPH1 KYNU RACK1 DLG1 TNS3 HERC4 STC1 IQGAP1 PTPRG RPLP1 NRXN3 ERRFI1 EGR1 FOXP1 AGPAT5 PATJ SGIP1 TNFAIP3 ANKRD11 RPLP0

Decreased expression (100):
- TMSB10 (thymosin beta 10)
- AKAP12 (A-kinase anchoring protein 12)
- ROBO2 (roundabout guidance receptor 2)
- RPL35A (ribosomal protein L35a)
- DPP10 (dipeptidyl peptidase like 10)
- WSB1 (WD repeat and SOCS box containing 1)
- SAMD4A (sterile alpha motif domain containing 4A)
- FN1 (fibronectin 1)
- RPS6 (ribosomal protein S6)
- MMAB (metabolism of cobalamin associated B)
- NAP1L1 (nucleosome assembly protein 1 like 1)
- COL6A3 (collagen type VI alpha 3 chain)
- RPL37A (ribosomal protein L37a)
- EXT1 (exostosin glycosyltransferase 1)
- PABPC1 (poly(A) binding protein cytoplasmic 1)
- GAPDH (glyceraldehyde-3-phosphate dehydrogenase)
- MAP4K4 (mitogen-activated protein kinase kinase kinase kinase 4)
- INHBA (inhibin subunit beta A)
- KMT2C (lysine methyltransferase 2C)
- PTMA (prothymosin alpha)
- MAML3 (mastermind like transcriptional coactivator 3)
- FNDC3B (fibronectin type III domain containing 3B)
- USP34 (ubiquitin specific peptidase 34)
- KCNQ5 (potassium voltage-gated channel subfamily Q member 5)
- ARID1B (AT-rich interaction domain 1B)
- ERO1A (endoplasmic reticulum oxidoreductase 1 alpha)
- PKM (pyruvate kinase M1/2)
- B2M (beta-2-microglobulin)
- LMO7 (LIM domain 7)
- P4HA1 (prolyl 4-hydroxylase subunit alpha 1)
- SMURF1 (SMAD specific E3 ubiquitin protein ligase 1)
- MED13L (mediator complex subunit 13L)
- LIMS1 (LIM zinc finger domain containing 1)
- DOCK4 (dedicator of cytokinesis 4)
- ITGA2 (integrin subunit alpha 2)
- GCC2 (GRIP and coiled-coil domain containing 2)
- DST (dystonin)
- MYCBP2 (MYC binding protein 2)
- IGF2BP2 (insulin like growth factor 2 mRNA binding protein 2)
- JMJD1C (jumonji domain containing 1C)
- YBX3 (Y-box binding protein 3)
- RNF213 (ring finger protein 213)
- ITGB1 (integrin subunit beta 1)
- PDE4D (phosphodiesterase 4D)
- ADAMTS6 (ADAM metallopeptidase with thrombospondin type 1 motif 6)
- NFAT5 (nuclear factor of activated T cells 5)
- HLA-B (major histocompatibility complex, class I, B)
- TAS2R14 (taste 2 receptor member 14)
- SERPINE1 (serpin family E member 1)
- ESYT2 (extended synaptotagmin 2)
- REV3L (REV3 like, DNA directed polymerase zeta catalytic subunit)
- ARHGAP12 (Rho GTPase activating protein 12)
- IMMP2L (inner mitochondrial membrane peptidase subunit 2)
- RASSF8 (Ras association domain family member 8)
- PGK1 (phosphoglycerate kinase 1)
- ENO1 (enolase 1)
- VIM (vimentin)
- SOD2 (superoxide dismutase 2)
- NF1 (neurofibromin 1)
- ZC3HAV1 (zinc finger CCCH-type containing, antiviral 1)
- UBE2E2 (ubiquitin conjugating enzyme E2 E2)
- RIGI (RNA sensor RIG-I)
- LRRFIP1 (LRR binding FLII interacting protein 1)
- ERBIN (erbb2 interacting protein)
- ASPH (aspartate beta-hydroxylase)
- JARID2 (jumonji and AT-rich interaction domain containing 2)
- TPT1 (tumor protein, translationally-controlled 1)
- NR3C1 (nuclear receptor subfamily 3 group C member 1)
- RABGEF1 (RAB guanine nucleotide exchange factor 1)
- FTH1 (ferritin heavy chain 1)
- MACF1 (microtubule actin crosslinking factor 1)
- PDLIM5 (PDZ and LIM domain 5)
- IFIT2 (interferon induced protein with tetratricopeptide repeats 2)
- THSD4 (thrombospondin type 1 domain containing 4)
- BTAF1 (B-TFIID TATA-box binding protein associated factor 1)
- PMAIP1 (phorbol-12-myristate-13-acetate-induced protein 1)
- COL6A1 (collagen type VI alpha 1 chain)
- MT2A (metallothionein 2A)
- NALF1 (NALCN channel auxiliary factor 1)
- PM20D1 (peptidase M20 domain containing 1)
- MED13 (mediator complex subunit 13)
- ZBTB20 (zinc finger and BTB domain containing 20)
- NABP1 (nucleic acid binding protein 1)
- TPM4 (tropomyosin 4)
- P4HB (prolyl 4-hydroxylase subunit beta)
- SLC2A3 (solute carrier family 2 member 3)
- TXNRD1 (thioredoxin reductase 1)
- HIVEP2 (HIVEP zinc finger 2)
- CNKSR3 (CNKSR family member 3)
- PCBP2 (poly(rC) binding protein 2)
- WDFY3 (WD repeat and FYVE domain containing 3)
- LAMA4 (laminin subunit alpha 4)
- CD44 (CD44 molecule (IN blood group))
- RPL23 (ribosomal protein L23)
- CSGALNACT1 (chondroitin sulfate N-acetylgalactosaminyltransferase 1)
- GPHN (gephyrin)
- MBD5 (methyl-CpG binding domain protein 5)
- CAMKMT (calmodulin-lysine N-methyltransferase)
- RBPJ (recombination signal binding protein for immunoglobulin kappa J region)
- CUX1 (cut like homeobox 1)
